# PAK4 knockdown 96h A375

Organism: Homo sapiens
Source: Enrichr library L1000 Kinase and GPCR Perturbations
Set type: genes differentially expressed after knockdown, knockout, mutation or overexpression of the named gene
Resource: https://clue.io/

Up-regulated or higher (300):
A4GNT, ABL2, ACTL6B, ADAM3A, AEN, AGL, AKAP11, AMBRA1, ANGEL2, ANKMY1, ANKRD12, ARAP2, ARFGEF2, ATP2A2, ATP6V0A2, ATXN8OS, BIN3-IT1, BLVRA, BRSK2, BTBD18, BTN2A2, C2orf42, C5, CACNA1C, CACNA1E,
CACNA1G, CACNG2, CAND2, CCDC134, CCDC177, CCR8, CDC14A, CEACAM21, CEP135, CEP350, CEP41, CFAP46, CHD1L, CHD9, CHRNA10, CIITA, CLN6, CNOT4, COL11A1, COPA, CORIN, CPEB3, CROCC, CROCCP3, CTTN,
CXCL2, DAB1, DCAF13, DCLK2, DENND6B, DFFB, DGCR8, DHX9, DIP2C, DLX4, DNAJB12, DNAJC16, DOCK10, DOLK, DSG2, DSTYK, DTX3, DYM, EDA2R, EDEM2, EEA1, EEF1G, EFCC1, EGR1, ELMO2,
EMC1, ENOX1, EP300, ERO1A, ERP44, EVI5, EXOSC2, FAT1, FBXO41, FN3K, FOXD2, FRMD4B, GABRA6, GAPVD1, GDNF, GGA2, GHSR, GNB5, GNL3LP1, GPATCH4, GPR45, GPR75, GRIA4, GRIK4, GSTCD,
H1-1, H4C7, HABP4, HCRTR1, HDAC6, HERC1, HIPK3, HLA-DOA, HLA-DRB4, HLA-DRB6, HRH2, HS3ST3B1, HTR1A, ICAM3, IFNA6, IGF2-AS, IGSF9B, IKZF3, IL16, ILF3, INPP5B, IQSEC3, IRS4, ITSN2, JAK3,
KANK1, KAT6A, KCNAB3, KCNC1, KCND3, KCNH6, KDM4C, KDSR, KIAA1654, KLC2, KLHL20, KLHL22, KRT38, LARP4B, LATS1, LEMD3, LILRA1, LILRA5, LILRP2, LIMD1, LIMK1, LLPH, LOC100093698, LOC440792, LOC92249,
LPAL2, LZTS1, MAGEL2, MAGOH, MAP2K7, MBL1P, MCAT, MDM2, MED13, MIA2, MIR622, MSI1, MUSK, MYT1, N4BP2L2-IT2, NALF2, NENF, NEUROD2, NFKB2, NFX1, NIPAL3, NLGN4Y, NOL10, NUDT9, OBP2A,
OCM2, OR1E1, OR2F1, OR2H1, OR3A2, OSBPL7, OTOF, P4HTM, PAPOLG, PCDH11X, PHKA2, PHKG2, PIGC, PIK3CG, PIN1, PIP5K1B, PKNOX2, PLLP, PLOD3, PODXL2, POLDIP3, POMT1, PPFIA3, PPIA, PPIAL4A,
PPM1F, PRDM2, PRMT8, PRR14L, PTPN1, PVT1, RAB4A, RALGAPA1, RANBP17, RASSF8, RBM48, RBM5, RBP3, RERE, RNF216, RNF6, RPA4, RPL10, RPL13A, RPL37, RRP9, RUNDC3A, SAMD4A, SARDH, SCAMP3,
SCAPER, SCARB1, SCN2B, SCNN1D, SEMA3D, SEMA3E, SEMA4F, SFSWAP, SGCD, SHANK2, SIGLEC8, SIGMAR1, SIK2, SLC11A2, SLC12A4, SLC1A6, SLC22A13, SLC25A4, SLC2A4, SLC30A9, SLC35F6, SLC35H1, SLC38A12, SLC38A7, SNX29,
SPIDR, SRF, SRGAP2, SSBP2, STX2, SUPT7L, TAF5L, TAP2, TBC1D22B, TBX5, TFCP2, TFIP11, TGFB3, THOC2, TM9SF2, TM9SF4, TMEM151B, TMEM209, TMEM212, TMF1, TNFRSF10B, TNFRSF4, TNKS, TPRA1, TRAF3,
TRAFD1, TREH, TRHR, TRPC7, TUBB1, TULP1, ULK2, UNC93A, URB1, USP34, VAX2, VPS13A, VPS53, WBP4, WSCD2, XBP1, YJU2, YTHDC2, ZDHHC24, ZNF154, ZNF221, ZNF280A, ZNF3, ZNF407, ZNF639

Down-regulated or lower (300):
RORB, ACR, AOC4P, CRTC1, ANGPT4, SLC22A14, QTMAN, ENTPD2, B3GALT1, ING2, CHRNA4, CRYBA1, HMGXB3, E2F4, IQGAP1, C14ORF56, ZSCAN12, PITX3, ZPR1P1, SEC14L4, DIAPH3, RPS6, CDY1, CRISP1, RPSA,
UCP1, AMHR2, TP53BP1, GUCA1A, RPS18, SDHAF1, KIAA0087, TECTA, MTMR10, PAK6, HDLBP, HOXD9, APBA1, POU6F1, TAS2R3, NECTIN1, SPDEF, HTR4, SLC25A42, MTNR1B, PLCH1, KRT19P2, LOC400084, FKBPL, CASR,
RPS12, TUB, RPS19, WNT6, DMC1, KLHL25, ASMTL-AS1, PAX4, BBS7, PRDM14, VAC14, BRD8, ASCL3, FAM110D, PCDHGA11, HRH4, GNRH2, PCDHB12, RIC3, TONSL, TNIP1, ADAM18, ABI2, PCDHB3, PAK4,
GLRA1, MLL4, CST8, BORCS8, CRYBB1, CCHCR1, PCDHB8, HTR1D, WDR55, LOC1720, LOC57399, KCNQ3, SMIM2, PAPOLB, NCR2, RPL7, BOK, GFOD2, PPARG, SAA3P, DNAJC28, KALRN, KIR2DL1, DRICH1, UBAP2L,
ADRA1B, CDH9, TBC1D29P, CSNK1A1, HS3ST1, FSHR, ZBTB14, NSD1, KLHL12, HSD17B3, FBXW10B, CHRNE, GDPD2, DEFB126, PCDHGA3, RPS23, ZNF710, RAD17, MKRN7P, ADRA1A, INTS3, GBX1, ZNF355P, CT62, CYLC1,
OPRM1, SPIN2A, CYB5R4, SUPT5H, CASC3, ACRV1, BAIAP2, RHO, ZNF384, IST1, MYO7B, CACNA1F, DLGAP1, EEF1A1, HUWE1, MED7, GUCA1B, SLC30A3, S1PR2, YIF1B, CATSPERZ, TES, GPX5, SDHD, RPL30,
SNRNP200, RUNX2, CHRNB4, TESPA1, MBD2, BTN2A3P, FAM149B1, ZNF507, MUC3A, NMBR, RPL23A, NPHP1, DRD3, ST8SIA2, HPSE2, ZNF254, PMFBP1, SP3P, MED25, FBXL18, RARS2, NUDT7, SLC5A7, BAG6, RXFP3,
QSER1, RNPS1, IFNA5, FAM153A, FOXE3, PTPN21, TRMT44, RPL39, KRTAP2-4, OR2F2, AVPR2, MUC8, FLJ20712, OR10C1, RPS14P3, PCDHGA1, ZNF250, RECQL5, MTMR8, P2RX2, CNKSR2, PRKN, ZNF76, GPR135, ZNF205-AS1,
SDHB, SPACA1, TADA3, MAGEB4, MFN1, ATXN3, AKAP4, OVOL2, LDHB, LRRC75B, IL17A, SHOX, SOX2, IQCK, THAP9, RPL7A, ZNF821, EIF3K, ZNF484, KCNV1, BFSP2, FOXN1, SMG7-AS1, ST8SIA3, PAFAH1B2,
DISC1, TDRD1, HGH1, PHLDB1, SNTB2, PDE6A, RPS3A, IRGC, KRTAP5-9, MAL, CRYBG2, CHAT, INSRR, ZNF142, ZCCHC4, GATB, ULBP1, TRPV5, VWA7, EDDM3A, IFT122, CAB39L, HCG4B, DOCK5, GMNN,
DGKB, PLAAT2, CNOT8, SLC24A1, ULK4, ANKS1B, ATP2B3, GRIP2, TEF, SH3BP1, JMJD6, RDH8, RPLP0, SPINT3, TIGD6, FBXO4, GALR3, RITA1, STUB1, ARHGEF16, OTUD7B, NDST1, SOX13, PCDHB17P, PCDHB11,
ADAM20, SEC22A, LAMA1, PADI1, DLGAP4, ANKEF1, RPL32, POLR2A, HCN4, ATP8B3, LRRC14, NR6A1, RPS27, NCR1, PCDHGB6, TBX6, RPL19, PURG, SPICE1, UQCRC1, HTR6, DPF1, RPS20, AKAP3, GLP1R
